Gene set: Ixazomib citrate_C-33 A
Species: Homo sapiens
Database: Harmonizome dataset Tahoe Therapeutics Tahoe 100M Perturbation Atlas
Description: Ixazomib citrate perturbation in C-33 A cell line (Tahoe Therapeutics)
Set type: drug perturbation
Association: gene-drug perturbation associations by differential expression of gene following drug perturbation
Measurement: gene expression by RNA-seq

Increased expression (100):
- RBPJ (recombination signal binding protein for immunoglobulin kappa J region)
- UBR5 (ubiquitin protein ligase E3 component n-recognin 5)
- KDM3A (lysine demethylase 3A)
- EGLN1 (egl-9 family hypoxia inducible factor 1)
- ERO1A (endoplasmic reticulum oxidoreductase 1 alpha)
- HNRNPU (heterogeneous nuclear ribonucleoprotein U)
- KMT2C (lysine methyltransferase 2C)
- SLC2A3 (solute carrier family 2 member 3)
- HSPA8 (heat shock protein family A (Hsp70) member 8)
- NGLY1 (N-glycanase 1)
- TOP2B (DNA topoisomerase II beta)
- NUP58 (nucleoporin 58)
- OGA (O-GlcNAcase)
- KMT2E (lysine methyltransferase 2E (inactive))
- CABIN1 (calcineurin binding protein 1)
- TAF1D (TATA-box binding protein associated factor, RNA polymerase I subunit D)
- PDK3 (pyruvate dehydrogenase kinase 3)
- NAMPT (nicotinamide phosphoribosyltransferase)
- ZNF292 (zinc finger protein 292)
- H1-0 (H1.0 linker histone)
- QKI (QKI, KH domain containing RNA binding)
- PIAS2 (protein inhibitor of activated STAT 2)
- DNAJC1 (DnaJ heat shock protein family (Hsp40) member C1)
- ATRN (attractin)
- CDC73 (cell division cycle 73)
- RLF (RLF zinc finger)
- PHIP (PHIP subunit of CUL4-Ring ligase complex)
- P4HA1 (prolyl 4-hydroxylase subunit alpha 1)
- MXI1 (MAX interactor 1, dimerization protein)
- BRWD3 (bromodomain and WD repeat domain containing 3)
- EIF4A2 (eukaryotic translation initiation factor 4A2)
- MAP4K5 (mitogen-activated protein kinase kinase kinase kinase 5)
- DYRK1A (dual specificity tyrosine phosphorylation regulated kinase 1A)
- UBA6 (ubiquitin like modifier activating enzyme 6)
- RNF145 (ring finger protein 145)
- PFKFB4 (6-phosphofructo-2-kinase/fructose-2,6-biphosphatase 4)
- HELZ (helicase with zinc finger)
- TRA2A (transformer 2 alpha homolog)
- SLF1 (SMC5/6 complex localization factor 1)
- NPM1 (nucleophosmin 1)
- FNBP1L (formin binding protein 1 like)
- ZMYM2 (zinc finger MYM-type containing 2)
- BNIP3L (BCL2 interacting protein 3 like)
- RNMT (RNA guanine-7 methyltransferase)
- CASC3 (CASC3 exon junction complex subunit)
- ZFP36L1 (ZFP36 like 1 zinc finger CCCH-type)
- FAM168A (family with sequence similarity 168 member A)
- SEC63 (SEC63 protein translocation regulator)
- APP (amyloid beta precursor protein)
- WDR45B (WD repeat domain 45B)
- PRKRIP1 (PRKR interacting protein 1)
- KDM6A (lysine demethylase 6A)
- ANKRD36 (ankyrin repeat domain 36)
- DST (dystonin)
- BNIP3 (BCL2 interacting protein 3)
- NKTR (natural killer cell triggering receptor)
- TPD52 (tumor protein D52)
- DHX15 (DEAH-box helicase 15)
- ASCC3 (activating signal cointegrator 1 complex subunit 3)
- CHD1 (chromodomain helicase DNA binding protein 1)
- HACE1 (HECT domain and ankyrin repeat containing E3 ubiquitin protein ligase 1)
- NASP (nuclear autoantigenic sperm protein)
- FAM162A (family with sequence similarity 162 member A)
- STT3B (STT3 oligosaccharyltransferase complex catalytic subunit B)
- ALDH7A1 (aldehyde dehydrogenase 7 family member A1)
- FAM13A (family with sequence similarity 13 member A)
- PUM2 (pumilio RNA binding family member 2)
- GNPDA1 (glucosamine-6-phosphate deaminase 1)
- USP3 (ubiquitin specific peptidase 3)
- SUN1 (Sad1 and UNC84 domain containing 1)
- WSB1 (WD repeat and SOCS box containing 1)
- EFNA5 (ephrin A5)
- KDM5B (lysine demethylase 5B)
- ZNF638 (zinc finger protein 638)
- SSBP2 (single stranded DNA binding protein 2)
- ARFGEF3 (ARFGEF family member 3)
- INSIG2 (insulin induced gene 2)
- HNRNPR (heterogeneous nuclear ribonucleoprotein R)
- RAB6A (RAB6A, member RAS oncogene family)
- HNRNPA2B1 (heterogeneous nuclear ribonucleoprotein A2/B1)
- CNBP (CCHC-type zinc finger nucleic acid binding protein)
- SYNCRIP (synaptotagmin binding cytoplasmic RNA interacting protein)
- PTTG1IP (PTTG1 interacting protein)
- SREBF2 (sterol regulatory element binding transcription factor 2)
- KDM1A (lysine demethylase 1A)
- SEPTIN7 (septin 7)
- BRWD1 (bromodomain and WD repeat domain containing 1)
- MEF2A (myocyte enhancer factor 2A)
- UBE2E1 (ubiquitin conjugating enzyme E2 E1)
- TNKS (tankyrase)
- PTCH1 (patched 1)
- KDM5C (lysine demethylase 5C)
- TRIM33 (tripartite motif containing 33)
- MIER1 (MIER1 transcriptional regulator)
- ZEB1 (zinc finger E-box binding homeobox 1)
- BTAF1 (B-TFIID TATA-box binding protein associated factor 1)
- SERINC1 (serine incorporator 1)
- TIAL1 (TIA1 cytotoxic granule associated RNA binding protein like 1)
- MATR3 (matrin 3)
- BRD2 (bromodomain containing 2)

Decreased expression (100):
ERBB4, SLIT2, TENM3, CTNNA2, CTNNA3, GAPDH, HSP90AA1, IMMP2L, APBB2, ARHGAP32, RPLP1, WLS, PABPC1, TMSB10, CDH18, RAD51B, EIF4G3, NPAS3, SEMA3D, STAT1, CADM2, ACTG1, TRIO, IFI6, HMGA1,
CELF2, MLIP, PRICKLE1, EEF2, BACH2, RCC1, MTHFD1L, LRPPRC, NEBL, VCL, TOX, AGAP1, CENPF, RPLP2, IARS1, SHROOM3, RIGI, HMGB1, RPS19, RPL7A, EIF2AK2, RPL9, ATP11A, RPS11, DCDC2,
BPTF, CARMIL1, SOX4, PRH1, MKI67, ATP9A, CCSER1, ADGRG6, SETX, PDE4D, BNC2, RPS13, BICD1, ISG15, RPL23, C6orf62, RPS8, CRK, RPS24, PNPT1, PRKDC, DNAJB1, EGR1, SLC38A2, RPS29,
RPS25, ANKRD11, TPM4, RPS21, NRG1, MAP4, DENND1A, PTPRG, RPLP0, PFN1, RPS10, MCTP1, SALL4, TMEM41B, RPL17-C18orf32, TUBA1B, CCDC138, HSPD1, RPL31, CASK, DOCK3, EIF2S3, RPS16, VIM, AEBP2
